Gene list: CPC006 PC3 24H-sirolimus-10.0
Species: Homo sapiens
Database: Enrichr library LINCS L1000 Chem Pert
Set type: genes differentially expressed after treatment with a drug or compound
Resource: https://clue.io/

Up-regulated or higher (70):
- ACAN (aggrecan)
- ACAP1 (ArfGAP with coiled-coil, ankyrin repeat and PH domains 1)
- AFF1 (ALF transcription elongation factor 1)
- AGK (acylglycerol kinase)
- AGPAT2 (1-acylglycerol-3-phosphate O-acyltransferase 2)
- ALOX5AP (arachidonate 5-lipoxygenase activating protein)
- ANKRD12 (ankyrin repeat domain 12)
- ASRGL1 (asparaginase and isoaspartyl peptidase 1)
- ATP2A3 (ATPase sarcoplasmic/endoplasmic reticulum Ca2+ transporting 3)
- ATP2C1 (ATPase secretory pathway Ca2+ transporting 1)
- ATP6V0A2 (ATPase H+ transporting V0 subunit a2)
- ATP6V0E1 (ATPase H+ transporting V0 subunit e1)
- ATP8A1 (ATPase phospholipid transporting 8A1)
- BCAP29 (B cell receptor associated protein 29)
- BET1 (Bet1 golgi vesicular membrane trafficking protein)
- BLM (BLM RecQ like helicase)
- C2CD5 (C2 calcium dependent domain containing 5)
- CASKIN2 (CASK interacting protein 2)
- CCDC25 (coiled-coil domain containing 25)
- CCNA2 (cyclin A2)
- CDHR1 (cadherin related family member 1)
- CEBPD (CCAAT enhancer binding protein delta)
- CFLAR (CASP8 and FADD like apoptosis regulator)
- CLN3 (CLN3 lysosomal/endosomal transmembrane protein, battenin)
- COPS7B (COP9 signalosome subunit 7B)
- CRTC1 (CREB regulated transcription coactivator 1)
- CYP2E1 (cytochrome P450 family 2 subfamily E member 1)
- DMRT1 (doublesex and mab-3 related transcription factor 1)
- DNAH3 (dynein axonemal heavy chain 3)
- DNMT3L (DNA methyltransferase 3 like)
- EDA (ectodysplasin A)
- ELK1 (ETS transcription factor ELK1)
- EP300 (EP300 lysine acetyltransferase)
- ERLIN1 (ER lipid raft associated 1)
- EXD3 (exonuclease 3'-5' domain containing 3)
- FAM120A (family with sequence similarity 120 member A)
- FGA (fibrinogen alpha chain)
- GART (phosphoribosylglycinamide formyltransferase, phosphoribosylglycinamide synthetase, phosphoribosylaminoimidazole synthetase)
- GNAI2 (G protein subunit alpha i2)
- GREM1 (gremlin 1, DAN family BMP antagonist)
- GTSE1 (G2 and S-phase expressed 1)
- H3C3 (H3 clustered histone 3)
- HK1 (hexokinase 1)
- HNRNPH2 (heterogeneous nuclear ribonucleoprotein H2)
- HRH1 (histamine receptor H1)
- HS2ST1 (heparan sulfate 2-O-sulfotransferase 1)
- IGHM (immunoglobulin heavy constant mu)
- ITGA2 (integrin subunit alpha 2)
- JAG2 (jagged canonical Notch ligand 2)
- KBTBD11 (kelch repeat and BTB domain containing 11)
- KIF2C (kinesin family member 2C)
- LINC03124 (long independently transcribed non-coding RNA 3124)
- LMF2 (lipase maturation factor 2)
- MRM2 (mitochondrial rRNA methyltransferase 2)
- NOS2 (nitric oxide synthase 2)
- NVL (nuclear VCP like)
- PCK2 (phosphoenolpyruvate carboxykinase 2, mitochondrial)
- PKP3 (plakophilin 3)
- PTK2B (protein tyrosine kinase 2 beta)
- RABL6 (RAB, member RAS oncogene family like 6)
- RTN3 (reticulon 3)
- RUVBL1 (RuvB like AAA ATPase 1)
- SCCPDH (saccharopine dehydrogenase (putative))
- SDHAF3 (succinate dehydrogenase complex assembly factor 3)
- SKP1 (S-phase kinase associated protein 1)
- SNCA (synuclein alpha)
- SPACA9 (sperm acrosome associated 9)
- TAF1D (TATA-box binding protein associated factor, RNA polymerase I subunit D)
- TAFAZZIN (tafazzin, phospholipid-lysophospholipid transacylase)
- TP53 (tumor protein p53)

Down-regulated or lower (68):
- ABCA5 (ATP binding cassette subfamily A member 5)
- ABCA6 (ATP binding cassette subfamily A member 6)
- ACRV1 (acrosomal vesicle protein 1)
- ACTR5 (actin related protein 5)
- AIMP2 (aminoacyl tRNA synthetase complex interacting multifunctional protein 2)
- ALOX12B (arachidonate 12-lipoxygenase, 12R type)
- ANXA5 (annexin A5)
- ARL1 (ARF like GTPase 1)
- ATF1 (activating transcription factor 1)
- AURKA (aurora kinase A)
- BATF (basic leucine zipper ATF-like transcription factor)
- BCL6 (BCL6 transcription repressor)
- BDH2 (3-hydroxybutyrate dehydrogenase 2)
- BMP1 (bone morphogenetic protein 1)
- BZW1 (basic leucine zipper and W2 domains 1)
- C19orf53 (chromosome 19 open reading frame 53)
- C2 (complement C2)
- C8orf44 (chromosome 8 putative open reading frame 44)
- CALML4 (calmodulin like 4)
- CCL18 (C-C motif chemokine ligand 18)
- CCL8 (C-C motif chemokine ligand 8)
- CCPG1 (cell cycle progression 1)
- CHRNA3 (cholinergic receptor nicotinic alpha 3 subunit)
- CIAO3 (cytosolic iron-sulfur assembly component 3)
- CIAPIN1 (cytokine induced apoptosis inhibitor 1)
- CNOT4 (CCR4-NOT transcription complex subunit 4)
- CNTNAP1 (contactin associated protein 1)
- CPEB1 (cytoplasmic polyadenylation element binding protein 1)
- CREBBP (CREB binding lysine acetyltransferase)
- CROCC (ciliary rootlet coiled-coil, rootletin)
- CSRNP2 (cysteine and serine rich nuclear protein 2)
- CSRP2 (cysteine and glycine rich protein 2)
- CUL1 (cullin 1)
- DDX18 (DEAD-box helicase 18)
- DHRS2 (dehydrogenase/reductase 2)
- DIPK2B (divergent protein kinase domain 2B)
- EED (embryonic ectoderm development)
- EPS8L2 (EPS8 signaling adaptor L2)
- EXOSC2 (exosome component 2)
- EXOSC4 (exosome component 4)
- FGF18 (fibroblast growth factor 18)
- FNBP1 (formin binding protein 1)
- FXYD3 (FXYD domain containing ion transport regulator 3)
- GABBR1 (gamma-aminobutyric acid type B receptor subunit 1)
- GGA2 (golgi associated, gamma adaptin ear containing, ARF binding protein 2)
- GGTLC2 (gamma-glutamyltransferase light chain 2)
- GLI2 (GLI family zinc finger 2)
- GPX7 (glutathione peroxidase 7)
- GUCY1A2 (guanylate cyclase 1 soluble subunit alpha 2)
- H2AC6 (H2A clustered histone 6)
- HMGCS1 (3-hydroxy-3-methylglutaryl-CoA synthase 1)
- HNRNPH3 (heterogeneous nuclear ribonucleoprotein H3)
- IARS2 (isoleucyl-tRNA synthetase 2, mitochondrial)
- IKBKE (inhibitor of nuclear factor kappa B kinase subunit epsilon)
- KCNJ12 (potassium inwardly rectifying channel subfamily J member 12)
- LDAH (lipid droplet associated hydrolase)
- LILRA6 (leukocyte immunoglobulin like receptor A6)
- MARF1 (meiosis regulator and mRNA stability factor 1)
- MBTPS1 (membrane bound transcription factor peptidase, site 1)
- MIF (macrophage migration inhibitory factor)
- NCK2 (NCK adaptor protein 2)
- NENF (neudesin neurotrophic factor)
- PIK3R4 (phosphoinositide-3-kinase regulatory subunit 4)
- PRPF18 (pre-mRNA processing factor 18)
- PTPRC (protein tyrosine phosphatase receptor type C)
- SCRN1 (secernin 1)
- SLC37A4 (solute carrier family 37 member 4)
- SMC4 (structural maintenance of chromosomes 4)
